Gene set: CPC006 HA1E 24H-BRD-K08316444-0.63
Species: Homo sapiens
Database: Enrichr library LINCS L1000 Chem Pert
Set type: genes differentially expressed after treatment with a drug or compound
Resource: https://clue.io/

Up-regulated or higher (54):
POU4F2, IGHM, NPM1, PRAMEF11, COPS8, ARHGAP19, CA4, KCNQ2, KAT8, FOXC2, CEP76, INVS, KCNN4, TAF6, ZWINT, POLR1C, WASHC3, PLCE1, CPD, IFT122, SMYD3, IMPG1, NPAS2, PRPF40A, EI24,
RAD50, ODR4, SYNRG, CRYGC, CCND2, P4HA2, TAF1A, YME1L1, KERA, TIMM9, PRDM16, APEH, ENDOU, PAX4, HDAC6, CXCR4, PRPF18, ZSCAN5A, IDUA, CRYGB, ATF7IP2, PCNA, NCAPD2, CXCL2, HUS1,
CDH3, KIDINS220, PRPF4, TPI1

Down-regulated or lower (61):
ABCB6, ABCD1, ADAMTS2, ANXA11, ARHGAP28, ARPC4, ARRB2, BUB1, C14orf93, CA12, CCL11, CCL18, CCL8, CD7, CDK2, CHRNB1, CIAPIN1, CMKLR1, COPZ2, CPNE6, CRIM1, CRY2, CTDSP1, DECR1, DLGAP4,
DNPH1, DRAM1, DUSP4, EIF2D, ELAVL4, EMC8, EP400, ESRRA, FBXL12, FSTL3, GAPDH, GMNN, GPR18, GRK3, HADHB, HCG4, KIFBP, MNAT1, NCK2, NUP133, POLR1HASP, PRKCQ, PTGES, REX1BD, SOX11,
SSBP2, TM9SF3, TSPAN3, ZNF839, ZNF84, ZNF93, ZNHIT1, ZNRF4, ZP2, ZPBP, ZRSR2
